Set: GSE182680,GSE182683 5 V 12 DEXAMETHASONE HUMAN
Species: Homo sapiens
Database: Enrichr library RummaGEO DrugPerturbations 2025
Study: GSE182680, GSE182683
Set type: genes differentially expressed after treatment with a drug or compound
Resource: https://rummageo.com/

Up-regulated or higher (578):
AAK1, ABLIM1, ABTB2, ACOT9, ACSS1, ACTA2, ADAM19, ADAM22, ADAMTS1, ADAMTS4, ADAMTSL3, ADARB2, ADGRE5, ADGRG1, ADH7, AFF3, AGAP2, AGO3, AHI1, AKAP13, AKAP6, AKAP7, AKNA, ALS2, AMPD3,
ANKFN1, ANKH, ANKRD33B, ANKRD44, ANKRD52, APBA2, APLN, APOBEC3C, APOBEC3D, APOBEC3F, APOBEC3G, ARGFX, ARHGEF3, ARID3B, ARL17B, ARMH1, ARRB1, ASAP1, ASB9, ASIC1, ASTN2, ATF7, ATF7IP2, ATP10A, ATP10D,
ATP1A4, ATP8B1, ATXN1, ATXN2, ATXN7, ATXN7L1, AVIL, AZIN2, BATF, BAZ2A, BAZ2B, BCL2, BCL2L11, BCL9L, BHLHE40, BICD1, BIN2, BLOC1S6, BPTF, C3orf18, C3orf62, CACNA1A, CAPRIN2, CARD11, CASP1,
CASP10, CASP2, CASP8, CC2D2A, CCDC136, CCDC88C, CCDC92, CCM2, CCRL2, CD28, CD302, CD84, CD99, CDH23, CDK5RAP3, CDON, CDRT4, CES3, CES4A, CFAP54, CFH, CFLAR, CHST12, CISH, CLIC5,
CLIP4, CLSTN1, CNKSR3, CNOT6, COTL1, CPT1A, CR2, CREB3L2, CREBBP, CROCC, CSPP1, CTNND1, CTSH, CTSK, CUBN, CYP4V2, CYTH1, DCHS1, DDHD1, DDX60, DDX60L, DEMA1, DENND1C, DGKA, DISP3,
DMD, DNAH1, DNAH17, DOCK5, DOCK9, DPF3, DPP4, DPYD, DRAXIN, DTX1, DUSP6, DYNC1H1, EHD2, ELF4, EML6, ENTPD4, EP400, EPAS1, EPB41L2, EPB41L4A, EPHB1, EPSTI1, ERC1, ERICH1, ERN1,
ERVW-1, ETS2, EXOC6B, FAM135A, FAM149A, FAM227A, FAM228B, FAM241A, FASN, FBXO32, FBXW8, FCMR, FGL2, FHIT, FKBP5, FLACC1, FLT1, FLT4, FMNL2, FMNL3, FRK, FRMD4A, FUS, FZD6, GAB2,
GAB3, GABBR1, GALNT6, GASK1A, GATAD2B, GBP1, GBP4, GBP5, GCC2, GCSAM, GDAP1, GIMAP1, GIMAP5, GIMAP6, GIMAP7, GIMAP8, GJA9, GLIPR1, GMIP, GNAO1, GNPTAB, GPM6B, GPR157, GPRIN3, GREB1,
GRK5, GSC, GSDMB, GUCY1A1, HDAC7, HECTD4, HEMK1, HHIP, HIPK2, HIVEP3, HLA-DQA1, HOOK3, HOXB3, HRH2, HYPK, ICOS, ICOSLG, IFNAR2, IFT172, IGFL4, IKZF4, IL18R1, INSYN2B, INTU, IPCEF1,
IQGAP2, IQSEC1, IRF1, ITGA1, ITGA6, ITPR1, JAKMIP1, JAKMIP2, JPH1, KANK1, KANSL1, KAT6A, KAT6B, KCNJ11, KDM6B, KLHL3, KLHL33, KMT2A, KMT2B, KMT2C, KMT2D, LCP2, LDLRAD4, LENG8, LIF,
LMO2, LONP1, LONRF2, LPAR1, LPAR6, LRRC37A3, LSAMP, LTB, MAB21L3, MAN1A1, MAN2B2, MAP2K6, MAP3K12, MAPK8, MAST4, MBD5, MCF2L2, MDFIC, MED12L, MED13L, MEIS2, MFHAS1, MFSD6, MIPOL1, MLXIP,
MLYCD, MORC4, MPV17L, MPZ, MRNIP, MYD88, MYO18B, MYO1B, MYO1E, MYO5A, NABP1, NAV3, NBEA, NCAPG, NCOA6, NCOR2, NDST3, NEDD4, NEDD9, NEGR1, NFAT5, NFATC2, NFILZ, NFKB1, NIBAN3,
NID2, NKAIN3, NKG7, NLGN3, NLGN4Y, NLRC5, NLRP14, NMNAT3, NOPCHAP1, NOTCH2NLC, NPFFR1, NPIPB13, NPIPB2, NPIPB4, NPIPB5, NPIPB7, NUGGC, NUMB, NUP214, OAS1, OAS2, OAS3, OGDHL, OPTN, OR10H1,
OR14J1, OR2AT4, OR5AS1, ORAI1, OXNAD1, P2RX5, P2RX7, PABPC1, PAG1, PARP14, PAWR, PCDHA6, PCNX2, PCSK7, PDE1B, PDE4DIP, PDLIM5, PECAM1, PEX5L, PFKFB2, PHACTR1, PHACTR3, PHF21A, PHYKPL, PIK3C2B,
PIK3IP1, PIK3R1, PIK3R5, PITPNM2, PLCB2, PLEC, PLEKHM1, PLGLB1, PMP22, PNMA2, POC1B, POLE, POLR2J3, POLR3A, POM121C, POU5F2, PPP1R3E, PPTC7, PREX1, PRKCA, PRKCB, PRKCE, PRKCH, PRR12, PRR5,
PRRC2C, PRSS21, PTGIS, PTK2B, PTPN23, PTPRD, PTPRU, PXDN, PYHIN1, QRICH2, RAB11FIP1, RAP1B, RASA3, RASGRP3, RBM15, RBM19, RBM25, RBMS2, RC3H1, RCAN3, RCBTB2, RDH10, RDH5, RETREG1, RGPD1,
RGPD2, RGPD5, RGPD6, RGS3, RHOBTB1, RIGI, RIPOR2, RNASE12, RNF144A, RNF157, RNF213, RNLS, RPAP2, RSAD2, RUNX2, RUNX3, S1PR1, SCAF4, SCART1, SCGB3A1, SCN2A, SCN3A, SCN7A, SCN8A, SCN9A,
SEC14L1, SEC31B, SERINC5, SETD1B, SGCE, SGPP2, SH3BP2, SH3BP5, SHANK3, SHISA2, SIDT1, SIGLEC6, SLAMF6, SLC13A4, SLC18A2, SLC22A23, SLC22A5, SLC45A4, SLC4A4, SLC4A8, SLC6A20, SLFN12L, SLFN13, SMAP2, SMARCC2,
SMG7, SMIM24, SNX19, SOBP, SOCS1, SOCS2, SORBS2, SORBS3, SORL1, SP100, SP140, SPDYE16, SPDYE3, SPTA1, SRCAP, SRRM2, SRY, ST3GAL1, ST6GAL1, STAG3, STARD9, STAT2, STAT5A, STK10, STON2,
STXBP4, SYCP2, SYNE2, SYNE3, SYNJ2BP, SZT2, TAF15, TAFA2, TAGAP, TAPBPL, TAS2R4, TBC1D4, TCF7L2, TCIRG1, TERF1, TESC, TESPA1, TFAP2C, TFPI, TIRAP, TLE3, TMEM108, TMEM132D, TMEM212, TMEM217,
TMEM229B, TMEM63A, TMT1A, TNFSF10, TNFSF8, TNRC6B, TNRC6C, TP53INP1, TPST2, TRA2A, TRAF3IP3, TRAF5, TRANK1, TRAPPC9, TREML2, TRIM22, TRIM56, TRIM66, TRPC5, TRPM2, TRPS1, TRRAP, TSC22D3, TSPAN14, TSPOAP1,
TSPYL5, TTC39B, TTLL3, TTR, TUSC3, TVP23C-CDRT4, TXK, TXNIP, TYW1B, UBALD2, UBASH3B, USP15, USP36, USP9Y, UTRN, VAMP1, VAV3, VNN2, VPS13B, VPS33A, VSIR, WDPCP, WDR19, WIPF1, WNK1,
WNT8B, WWP1, XPNPEP2, YLPM1, ZFC3H1, ZFHX3, ZFP36L2, ZKSCAN1, ZMAT3, ZNF154, ZNF215, ZNF26, ZNF276, ZNF326, ZNF37A, ZNF418, ZNF506, ZNF587, ZNF613, ZNF66, ZNF718, ZNF8, ZNF814, ZNF827, ZNF862,
ZNF891, ZSCAN18, ZSWIM8

Down-regulated or lower (850):
DTYMK, PSMA4, FOS, PPP2R5C, ADAM10, DSN1, DARS1, TCF7L1, PTPRS, TMEM106B, ANKMY2, AFG3L2, SIPA1, SMARCC1, MRPS24, ADA, KIF20B, BICD2, LGALS9, ATP11C, SAE1, ACTR3, NT5C3A, CEP350, TIMM8B,
JAM3, DEPDC1, POLDIP2, SCCPDH, MYH10, NDUFAF3, SLC71A1, CTBP1, ING4, BID, SMPD3, BUB1B, PCK2, PXYLP1, EIF3E, TMBIM6, EIF2A, HOMER1, RAB33B, POLGARF, IFITM1, BTF3L4, NR3C1, UBL4A, WT1,
MYC, CEP78, SSB, BARD1, TMEM258, MUSK, BUB1, RBMX2, TBCA, FTL, SMARCA2, CNN3, SLC3A2, HDLBP, SNRPA, CCT3, UQCR11, CEP57, QARS1, RPS29, TUBA1B, TLE4, PAFAH1B3, PARD3, MAGED2,
MAZ, GPX4, FBXO33, SLC12A7, RPS11, NUDT21, CIAO2B, SMIM26, BEX3, CSK, PTPRC, CALM2, PARK7, EID1, VAPA, H3-3B, H2BC17, PLXND1, LRP5, PGAM4, VTA1, RRN3, CLNS1A, PTAR1, CEP85,
H2AC6, MCUB, TXNRD1, MRPS35, SERBP1, H2AC11, KARS1, CD38, PCNA, MZT2B, DNAJC15, USP3, TMPO, RPL12, SLC38A2, CENPH, DDX54, RWDD1, ALYREF, ALKBH5, VMA21, CRKL, NUP54, STAG2, CDK2,
RPLP0, RBM15B, SH3GL3, TALDO1, UQCRH, CEP170, HAX1, MTCH2, MCM7, MRPL35, TUBA1A, ARF1, EPHB6, MMADHC, GAS2, CAMK2D, HLA-A, JPT1, ARPP21, SFXN1, RPS5, SRSF1, ADNP2, ARFGAP1, IVNS1ABP,
THAP12, CORO1B, SPAG9, TFDP2, N4BP2L1, H1-3, LSM5, PDPK1, COX6B1, PKP1, LOC112694756, PTBP1, PRC1, KNSTRN, FLII, ILF2, RCCD1, PANK3, COX7B, ARHGAP19, EIPR1, PRDX3, TOMM22, DUSP2, TOMM70,
MYL12B, EPRS1, CHMP1B, ICAM3, CORO1A, KCTD20, RPS15, PFDN4, CALU, C12orf57, CENPU, SHISA5, USP1, FANCD2, RNASEH2B, FAM53B, ANO6, CDKN2C, EDC4, HMGN2, SALL2, NDUFC2, SP4, NUP58, SLC39A6,
CAPZA2, SKIC8, SDHB, UBR7, ATP6V1A, P4HA1, STK39, ALDOC, MTHFD2, NRN1, PTPN2, SLC2A1, CDC25C, ZDHHC20, TFAM, WIPI2, ITPRID2, BSDC1, PDGFC, TPX2, COX6A1, RNASEH2A, SHMT2, RPS14, NONO,
CDC6, UBC, IL32, AKIRIN1, NFATC4, HAUS1, SNU13, SF3A3, MCM10, UBE2Q2, CSNK1G3, RPL18, PGM1, ABI1, KIF16B, HDHD5, JUN, RPL15, FBXO7, CCNF, HNRNPL, PHB2, AURKAIP1, PHB1, CEP20,
YIF1B, TOPBP1, COX7A2L, TBC1D5, POLD2, HSPE1, NDUFB4, SF3B2, CPSF3, UQCRQ, LGMN, DHFR, RPL23A, MND1, BCL2L13, KBTBD11, STK32B, SERPINH1, SKA2, GAS7, RARS1, BCL2L1, SIVA1, RAN, KPNA3,
FNDC3A, NUP98, TCF12, MTDH, ZFP91, HNRNPF, APP, SH2D1A, GLO1, PRELID3B, NME4, DDB1, PDE3B, BLTP3B, LEMD3, GNL3, SLC4A7, VLDLR, CSNK1E, NDUFA1, SEPTIN7, IGLL1, ACTR1B, TTK, RCC2,
VPS51, CFAP97, NAE1, IFT52, SLC66A2, RPS7, RBBP7, FAM162A, SRPK2, TMED10, ATP5PD, CENPVL3, TARS1, TRIP13, HNRNPDL, MCM4, RPL23, FBXO5, RAB3GAP1, GMFG, RUBCNL, SAMD13, XRN2, MDH1, ATL2,
FKBP8, ZNF280D, MORF4L2, CLIC1, MAGI1, LMNB1, KDM5B, SSRP1, RPS19, H1-10, RPL37A, PHF7, XPOT, RPL18A, BUB3, NCAPH2, NREP, MARCHF6, H4C15, CCDC43, CDCA7, CDC20, LDLR, PLCL1, CALR,
FAM107B, PSMD4, PSME1, COPS3, ANAPC15, SH3TC1, ZNF629, NDUFB2, ALDH16A1, ARHGDIB, PRPF6, INSIG1, HSPA1B, PSMB6, ATF5, CMTR2, CEP76, SLFN11, RMI2, MIB1, THAP4, RCC1, NELFE, TRIM28, HACD3,
BRD7, MOAP1, USP22, ATP5F1A, CCNA2, PGRMC1, CBX3, CPXM1, SLC35F2, CTNNB1, SLC38A5, LCK, PEX19, APH1A, RPS8, POLR2H, GDI2, GNAI2, NOP10, CLPTM1L, EXOSC8, LRR1, HIGD2A, FXYD2, IPO7,
UBE2T, HSPA9, HMGA1, CSNK2B, TMEM106C, MYL6, NDUFS5, VCP, EGLN2, SNW1, SERF2, FYB1, PITHD1, NOP56, SERP1, PGM2, P2RY1, VIM, BIVM-ERCC5, ATP5PO, ERH, RPS9, ZNF358, ZNF714, NDUFA2,
DAB2IP, SLC41A3, DIS3, NECTIN1, LYST, AGBL5, EEF1B2, RNF5, NEU3, SUMF2, DUT, GLRX3, FEM1B, ACTR10, SLC39A9, COPS2, HS6ST1, TK1, ADRM1, DGCR6L, RNF187, RER1, SALL3, RPL7A, KIF20A,
LSM14B, NUSAP1, RPL35, PRDX1, SSBP2, SRSF2, CALM3, UBE2D2, PIMREG, CEBPG, PPP1R8, H2BC11, MAD2L2, GSTO1, YY1AP1, SLC6A20, VDAC2, NAT14, CXXC1, ALAS1, ZNF678, GSTP1, CIAO3, AURKB, COXFA4,
CD2AP, NPPC, MTPN, HINT1, MRPL17, SIAH2, CDCA5, TNPO1, RPS10, KIF18A, ARMC6, MEX3C, LZIC, RSL1D1, GUK1, CKAP5, AAMP, RBX1, ZNF608, LONRF3, COX4I1, GRID1, CCT7, NCAPH, EZR,
RPL32, DLGAP5, RNF181, NETO2, RAB11A, HMGCR, FGFR1, AP2M1, POLR2C, NCKAP1, NBAS, COX7C, SUMO2, CIAO2A, RUVBL1, RPL9, BSG, ATP5MC2, PDHB, TM9SF2, UBA52, USP5, TXNRD3, PSMC4, KNL1,
IMPDH2, TOMM40, FEN1, EIF6, SSX2IP, FANCI, CHD7, ITGAV, RMND5A, LMO4, SLC39A8, NPM1, MRPL57, REPS1, GTF3A, RPS23, FCGRT, ZGRF1, TMSB10, NDUFV2, LRIG3, GNL1, ZDHHC4, NR1D2, HADHA,
ARHGAP11A, EIF2S2, PRDX2, CHAF1A, EIF3F, CD1E, CTNNAL1, STRBP, PTPRU, CANX, CHI3L2, NRBP1, ERGIC3, RUVBL2, HMGCS1, PSMB8, DPYSL2, POFUT1, RPL10A, RRM1, PHGDH, CHST2, DHCR7, SLC41A1, NOTCH1,
COX8A, CCNC, CSNK2A2, ATF4, CRABP1, SOD1, ATP5MC3, NCAPG, TRAF7, TANC1, H3C7, LRRC59, RCAN2, DNAJB1, TMEM97, PTTG1, PKM, KPNB1, H2AZ2, KIF14, SNX6, MOB1A, DDX24, NUP93, GTF2B,
PSMD8, DBN1, U2SURP, IDH2, CCT8, DTL, BCKDHA, CRK, ASF1A, ZNF100, CCT5, MKNK2, MAPRE1, ITM2C, UBB, H3C13, ZNF43, NIPSNAP1, MXD3, GNPDA1, IL7R, CKS1B, GTF3C5, ERI2, EIF3D,
RPL36A, GNA15, EIF5AL1, MXI1, PPP4R2, POLR1D, CAPZA1, CCNB1IP1, S100A9, FRG1, ABHD14B, CDC5L, SEPHS1, ZNF107, COPE, C12orf75, CTDSPL2, TMCO4, ERAP1, NDUFB5, KLHL15, AKR1A1, PPM1G, PLIN3, OGFR,
TMEM219, GCAT, GTPBP4, TUBB4B, SCAP, PSMB3, SELENOF, MTA2, IRF2BP2, SNRPD2, RBBP8, DDOST, CHCHD2, SLC25A15, RPS27A, UBL7, ATP5PB, CDCA4, TNFRSF21, PUF60, REXO5, SNX4, PRDM13, COX7A2, AIF1,
ACSL3, KDM1A, E2F2, TPI1, CDT1, SELL, SLC7A11, HSBP1, XRCC6, PFKL, E2F1, MLLT11, RPLP2, OLA1, MPDU1, TCEAL9, ZNF639, SLIT3, LMAN1, KIF22, GALNT12, ZBTB21, CD1B, PDIA6, MSH2,
UHRF1, ZNF423, YBX1, ECT2, PIH1D1, PTTG1IP, LONP1, OGN, ZBTB41, FASTKD4, ATRAID, CDK1, CARHSP1, SENP5, TKT, FECH, MIS18BP1, RPN1, BTBD1, NDUFAB1, RSL24D1, KEAP1, GFI1, IKZF2, IARS1,
MAPK6, CD81, EPHX2, MCM5, PSMG2, NME1, MCM3, MASTL, CCND3, LIN7C, RRAD, SLBP, PPP4C, RPN2, PSMB4, H1-5, SOX4, PPP2R3B, KIF15, ZFAND5, ITGB2, DESI2, NUCB2, WDR76, SNAP47,
EIF2S1, NARS1, ZBTB2, PRMT1, DNAJA2, BNIP3, POLD3, FLNB, MAT2B, SET, LOC102724023, OAZ1, SAP18, SINHCAF, GNAS, DCPH1, CCNB1, PSMA7, GTSE1, ATP6V1E1, H2BC4, RBM42, UBE2J1, BLM, CCNI,
EIF3L, CDC23, CCT2, LNPK, CTCF, PSMD2, CUTA, BCAT2, CCT4, MFAP4, CALM1, ABHD17B, KIFC1, SLC39A1, RALY, BAG6, USP53, XAB2, PPP2R5A, RPL14, RPL7, TMEM256, UBA2, IRAK1, EIF4H,
SSBP1, RPL35A, UQCRC2, COX5B, POLR1F, NDC1, RHOA, EDF1, GRPEL2, UQCRC1, RAD18, TMEM147, RAD23B, RNASE7, SMYD5, GATD3, TMEM59, SUB1, ETV5, CSTF1, SLC25A3, YEATS4, HLTF, GDE1, NUP133,
RAD21, GMFB, CSNK1A1, RFC4, KIF5B, THOP1, AQP3, VPS72, CAND1, SNRPB, RHOC, H2BC26, IGBP1, RTF2, RANBP1, ASS1, UHMK1, KIF2C, CENPF, SND1, COMMD2, ABCG1, TPGS2, PTCRA, TXNDC5
